# Class Odorant Enhancer Eb GSE133818 1

Organism: Mus musculus
Source: Enrichr library RNAseq Automatic GEO Signatures Mouse
Set type: genes differentially expressed between conditions of a GEO RNA-seq study

Up-regulated or higher (250):
5031439G07Rik, 5830417I10Rik, Acnat1, Adarb1, Ago4, Akap19, Akt2, Alms1, Alms1-ps1, Alpk1, Mak, Als2, Amd2, Arid2, Arid3a, Dok1, Atf3, Atp6ap2, Atp6v1g1, Atp7b, Atp8a2, Atxn1, Atxn3, B3galt9, Bace1,
BC030336, Bhlhe41, Braf, Btbd8, Btg2, Ccnyl1, Cdkl5, Cebpd, Cecr2, Chrna7, Cln5, Cnr1, Cox8b, Crebrf, Csf2rb, Csnk1g1, Ctnnal1, Dab2, Ddo, Dennd5b, Depp1, Dgat2, Dgki, Dnai3, Dnajb9,
Dock9, Drd2, Dtna, Dusp1, Dusp8, Egr1, Eif5a2, Eml5, Epas1, Ephx1, Erlin1, Etv3, Fam76a, Fam89a, Fbxl3, Flcn, Fmo2, Fnip1, Fos, Garre1, Gas7, Gbp2b, Gchfr, Gcnt2, Ggct,
Gk5, Gldn, Gm5900, Gm7334, Gm7887, Gm9085, Golph3l, Gpatch2l, Gpnmb, Gsto2, H1f2, Hbp1, Hmox1, Hrk, Hs1bp3, Ifi30, Ift46, Ift54, Igsf10, Igsf3, Ikzf5, Il18, Inpp5j, Ipmk, Ipo13,
Irs2, Jun, Junb, Kbtbd2, Kcnj2, Kcnj5, Kif2a, Klf7, Klhl24, Kmt2c, Kmt5b, Krt18, Lacc1, Ldhb, Leprotl1, Lhfpl7, Lpcat1, Lpin1, Lrrc8e, Lrrn1, Lysmd4, Lyst, Mblac2, Mettl21a, Mga,
Mindy4, Mlxip, Mob1b, Mospd2, Mrps7, Mt1, Mthfd1, Mtmr10, Mycbp2, Nampt, Nap1l3, Ncoa3, Neil2, Nfat5, Nfe2l2, Nfib, Nipal1, Nr1d1, Nr1d2, Nr6a1, Nufip2, Nupr1, Oga, Or10ad1b, Or10ag54,
Or2ag13, Or2ag2b, Or2ah1, Or2y1, Or4s2b, Or5b95, Or5bh3, Or5h19, Or5j1, Or5p56, Or6b13, Or6b6, Or6b9, Or6p1, Or8b50, Or8h6, Or9s14, Osbpl3, P2ry14, Pals2, Pank3, Parp3, Patl1, Pcgf5, Pclo,
Pcyox1, Pde4a, Pde4d, Pde7b, Pdxk, Phc3, Pigb, Plekhh1, Plekhm3, Pnpla7, Ppp3cb, Pyurf, Rab11fip4, Rab7, Rapgef2, Rarb, Rere, Rhbdf2, Rhbdl3, Rhoq, Zfp36, Rnf144a, Rnf150, Rora, RP23-355I5.3,
Rragd, Rufy1, Scaf8, Setd7, Sgms2, Siral2, Slc26a7, Slc2a3, Slc36a1, Slc5a1, Snx33, Sos1, Spsb1, Srgap3, Srsf3, Steap2, Stmn4, Stox1, Stx3, Sult1b1, Syne2, Synj1, Tbpl1, Tceanc, Tef,
Tifa, Tmem144, Tmem74b, Tnnt1, Tppp, Trarg1, Uap1l1, Ubn2, Usp39, Vldlr, Wnk1, Wwp1, Ypel5, Zbtb46, Zfand2a, Zfp654, Zfp758, Zfp871, Zfp873, Zfp942, Zfyve16, Zkscan8, Zmym1, Zmym6, Zrsr2-ps1

Down-regulated or lower (250):
6330549D23Rik, Abcg2, Actl6b, Adamts15, Adamts17, Adpgk, Adra2a, Akr1c14, Alkbh2, Ankmy1, Anln, Aox1, Aqp2, Arap3, Arl10, Arl6ip4, Art1, Ascl1, B4galt2, Bmal1, Bmp6, Bmpr1b, Bmyc, Bub1, Ca4,
Calb2, Camk2b, Cartpt, Ccser1, Cd300c2, Cdca8, Ces1a, Cfi, Chil6, Chlsn, Chst4, Cldn23, Cldn6, Cntnap2, Cntnap4, Coasy, Col9a2, Col9a3, Crip2, Cyp4f40, Dalrd3, Dbn1, Ddx60, Dgkk, Dleu7,
Dll4, Dnmt3b, Efnb2, Elp6, Emcn, Enc1, Ercc8, Esco2, Fam181b, Fam184b, Fbln2, Fermt3, Ffar4, Fgd5, Fgfr3, Fkbp2, Flvcr2, Fut4, Gadd45g, Gimap9, Gm10548, Gm10705, Gm15798, Gm18537, GM42688,
Gna15, Gpc3, Gpr161, Gprc5a, Gpx6, H2ac10, H2ac12, H2ac13, H2ac8, H2ax, H2bc12, H2bc13, H2bc24, H3c10, H3c11, H3c2, H3c4, H3c8, H4c1, H4c18, Haghl, Hes6, Hhex, Hmgb2, Hs3st3b1,
Hs3st6, Htr1b, Hypk, Ifi27l2a, Ighm, Ikzf1, Il1r1, Il3ra, Irak3, Itpripl1, Kcnip2, Kif26a, Kti12, Lcn2, Lhfpl3, Limd2, Lrrc26, Lrrk2, Ltbp4, Mcemp1, Med16, Mex3b, Micall2, Mmab, Mmp15,
Moxd1, Moxd2, Mrps22, Msx1, Mustn1, Mycn, Myh11, Nap1l5, Nat1, Ncf1, Negr1, Nexn, Nmb, Nnat, Nqo1, Ear2, Nrn1l, Nt5m, Nudt15, Nudt7, Olig2, Ooep, Or10aa3, Or10al7, Or10d3,
Or10d4, Or10k2, Or11h4, Or11h7, Or13ae2, Or1m1, Or1s2, Or2a51, Or3a1, Or3a1d, Or4k47, Or51a5, Or51g2, Or51k1, Or52a33, Or52ae7, Or52ae9, Or52b1, Or52n3, Or56b35, Or5a1, Or5ak25, Or5as1, Or5be3, Or5d18,
Or5m9, Or5p4, Or6c214, Or6c216, Or6c66b, Or6c69c, Or6k2, Or7d10, Or8g54, Pcdh12, Pcdha9, Pcdhb20, Pclaf, Pcp4l1, Pdf, Pex39, Pif1, Ppa1, Ppp1r3f, Ppt2, Prc1, Prcp, Procr, Prr13, Prss12,
Prtn3, Prx, Ptprn2, Pts, Ptx3, Rabepk, Rgs19, Rgs4, Rigi, Rnls, S100a5, Samsn1, Scg3, Serpinb5, Siae, Siah1b, Sidt1, Slc14a1, Slc22a17, Slc2a1, Slc2a4, Slc35f1, Nat2, Smo, Snx24,
Sphkap, Spon2, Srxn1, Suclg1, Susd2, Syt3, Taar5, Tafa4, Tcf19, Tmem198b, Tmprss4, Tmprss5, Trmt1, Ttk, Tubb3, Ugt1a6b, Uhrf1, Uox, Vat1l, Vstm2a, Wbp1, Wls, Wnt5a, Wscd1, Zfp428

Study: GSE133818
